Set: CPC004 HCC515 6H-hypericin-10.0
Species: Homo sapiens
Database: Enrichr library LINCS L1000 Chem Pert
Set type: genes differentially expressed after treatment with a drug or compound
Resource: https://clue.io/

Up-regulated or higher (78):
- AAGAB (alpha and gamma adaptin binding protein)
- ARHGAP12 (Rho GTPase activating protein 12)
- ATP1B1 (ATPase Na+/K+ transporting subunit beta 1)
- ATP6V0E1 (ATPase H+ transporting V0 subunit e1)
- BAG3 (BAG cochaperone 3)
- BICD2 (BICD cargo adaptor 2)
- BRD3OS (BRD3 opposite strand)
- CCDC30 (coiled-coil domain containing 30)
- CCND2 (cyclin D2)
- CD40 (CD40 molecule)
- CDH3 (cadherin 3)
- CEBPZ (CCAAT enhancer binding protein zeta)
- CHAC1 (ChaC glutathione specific gamma-glutamylcyclotransferase 1)
- CLCNKB (chloride voltage-gated channel Kb)
- CYP1A2 (cytochrome P450 family 1 subfamily A member 2)
- DBI (diazepam binding inhibitor, acyl-CoA binding protein)
- DDX18 (DEAD-box helicase 18)
- DTNA (dystrobrevin alpha)
- EHD2 (EH domain containing 2)
- FSD1 (fibronectin type III and SPRY domain containing 1)
- GJB3 (gap junction protein beta 3)
- HTR3A (5-hydroxytryptamine receptor 3A)
- HTR5A (5-hydroxytryptamine receptor 5A)
- HUNK (hormonally up-regulated Neu-associated kinase)
- HUS1 (HUS1 checkpoint clamp component)
- IFT122 (intraflagellar transport 122)
- IFT81 (intraflagellar transport 81)
- IGFALS (insulin like growth factor binding protein acid labile subunit)
- IL22RA1 (interleukin 22 receptor subunit alpha 1)
- INPP5B (inositol polyphosphate-5-phosphatase B)
- INTS9 (integrator complex subunit 9)
- IQGAP1 (IQ motif containing GTPase activating protein 1)
- ITGA4 (integrin subunit alpha 4)
- ITPR1 (inositol 1,4,5-trisphosphate receptor type 1)
- KBTBD11 (kelch repeat and BTB domain containing 11)
- KCND3 (potassium voltage-gated channel subfamily D member 3)
- KDELR2 (KDEL endoplasmic reticulum protein retention receptor 2)
- KDM4A (lysine demethylase 4A)
- KIF18B (kinesin family member 18B)
- KLHDC8A (kelch domain containing 8A)
- KLHL9 (kelch like family member 9)
- KNG1 (kininogen 1)
- KRT4 (keratin 4)
- LHCGR (luteinizing hormone/choriogonadotropin receptor)
- LRPAP1 (LDL receptor related protein associated protein 1)
- MARS1 (methionyl-tRNA synthetase 1)
- MLEC (malectin)
- MOG (myelin oligodendrocyte glycoprotein)
- NCR1 (natural cytotoxicity triggering receptor 1)
- NPAS1 (neuronal PAS domain protein 1)
- NPHP4 (nephrocystin 4)
- NPR1 (natriuretic peptide receptor 1)
- NR4A2 (nuclear receptor subfamily 4 group A member 2)
- OGT (O-linked N-acetylglucosamine (GlcNAc) transferase)
- PGAM1 (phosphoglycerate mutase 1)
- PGM5 (phosphoglucomutase 5)
- PIGF (phosphatidylinositol glycan anchor biosynthesis class F)
- PLA2G2E (phospholipase A2 group IIE)
- PLXNB2 (plexin B2)
- POLR2I (RNA polymerase II subunit I)
- PPFIBP2 (PPFIB scaffold protein 2)
- PPIA (peptidylprolyl isomerase A)
- PRNP (prion protein (Kanno blood group))
- PTMA (prothymosin alpha)
- RELB (RELB proto-oncogene, NF-kB subunit)
- RPS6KB1 (ribosomal protein S6 kinase B1)
- SYNRG (synergin gamma)
- SYTL2 (synaptotagmin like 2)
- TAF4 (TATA-box binding protein associated factor 4)
- TBC1D1 (TBC1 domain family member 1)
- TRPM3 (transient receptor potential cation channel subfamily M member 3)
- UBR7 (ubiquitin protein ligase E3 component n-recognin 7)
- WASHC3 (WASH complex subunit 3)
- XRCC4 (X-ray repair cross complementing 4)
- YIPF1 (Yip1 domain family member 1)
- ZNF335 (zinc finger protein 335)
- ZNF821 (zinc finger protein 821)
- ZNF83 (zinc finger protein 83)

Down-regulated or lower (38):
- EAF2 (ELL associated factor 2)
- DKK3 (dickkopf Wnt signaling pathway inhibitor 3)
- CENPM (centromere protein M)
- ABHD5 (abhydrolase domain containing 5, lysophosphatidic acid acyltransferase)
- WDR26 (WD repeat domain 26)
- ENPP1 (ectonucleotide pyrophosphatase/phosphodiesterase 1)
- PLXNA1 (plexin A1)
- HCG4B (HLA complex group 4B)
- CIB2 (calcium and integrin binding family member 2)
- CRIPT (CXXC repeat containing interactor of PDZ3 domain)
- CNOT6 (CCR4-NOT transcription complex subunit 6)
- FAM163A (family with sequence similarity 163 member A)
- CFLAR (CASP8 and FADD like apoptosis regulator)
- LYRM1 (LYR motif containing 1)
- ADAMTS7 (ADAM metallopeptidase with thrombospondin type 1 motif 7)
- C6orf62 (chromosome 6 open reading frame 62)
- CPS1 (carbamoyl-phosphate synthase 1)
- BTC (betacellulin)
- DOCK5 (dedicator of cytokinesis 5)
- CPS1-IT1 (CPS1 intronic transcript 1)
- ATXN7L1 (ataxin 7 like 1)
- TRAPPC11 (trafficking protein particle complex subunit 11)
- SIKE1 (suppressor of IKBKE 1)
- PPIG (peptidylprolyl isomerase G)
- ESS2 (ess-2 spliceosome associated protein)
- ERG (ETS transcription factor ERG)
- ARPC2 (actin related protein 2/3 complex subunit 2)
- DHRS2 (dehydrogenase/reductase 2)
- BLK (BLK proto-oncogene, Src family tyrosine kinase)
- CD1B (CD1b molecule)
- RETREG2 (reticulophagy regulator family member 2)
- BRD3 (bromodomain containing 3)
- CSN3 (casein kappa)
- TOR1A (torsin family 1 member A)
- CDC14B (cell division cycle 14B)
- ADGRE5 (adhesion G protein-coupled receptor E5)
- APMAP (adipocyte plasma membrane associated protein)
- BMP2K (BMP2 inducible kinase)
